# 9hr naproxen

Organism: Rattus norvegicus
Source: Enrichr library TG GATES 2020
Set type: genes differentially expressed in rat or human cells and tissues after a compound
Resource: https://toxico.nibiohn.go.jp/english/

Genes (433):
Jpt2 Mcm10 Smpdl3a Sec22b Dipk2a Insig2 Pced1b Zfp467 Aldh9a1 Rxrg Ptpdc1 Cry2 Gucy1b2 Alg12 Palmd Nedd9 LOC501038 Ehhadh Igll2 Chka ZNF436 Ccdc86 Meox2 Mppe1 Klc4
Hykk Pop7 Eepd1 Nfat5 Enpp3 Zfp395 Rnf144b Selenbp1 Uqcc6 Cyb5r3 Kynu Adh1-ps1 Fn3k Poglut3 Slc41a1 NAIP3 Scaper Eps8l2 Bet1l Bmf Cdh2 Rnf141 Kyat3 Rtp3 Camsap2
Nup210 Rpa1 Cryl1 Pgcka1 Ceacam1 Vipr1 Rhob Cyb561 Nr2f2 Trim5 Cdip1 Eef2k Grb7 Raph1 Dnaaf9 Cdkn3 Tubb2a Sh3bp5 Tob1 Dcaf11 Mthfr Vsig10 Plpp3 Hes6 Oaf
Crebzf Nav2 Fam149a Avpr1a C2cd2 Med7 Fahd1 Rcbtb2 Nr5a2 Nr1h4 Gstp3 Aqp8 Nr1i3 Irf6 Pak1ip1 Ltbp4 Ankrd46 Bcar3 Sord Adh4 Sash1 Prodh2 Cep70 Mid1ip1 Slco2a1
Nfkbiz Cth Vgll4 Tbc1d31 Cryz Cyp2a1 Elovl5 Fam241b Nmrk1 Mapre1 Ypel5 Zfp266 Ptprf Alg2 H1f0 Cyp2j3 Sesn1 Lurap1l Rreb1 Kmt2e Scly Cdc42ep3 Capn2 Igsf5 Tmem218
Znrf1 Gramd2b Tyk2 Id4 Ralgps2 Clcn6 Mknk2 Pdcd4 Acsl3 Ccng2 Fdft1 Sirpa Coq8a Arhgap12 Cyp3a23-3a1 Hmox1 Mpdz Gpam Arhgap42 Aqp9 Rnf103 Cyyr1 LOC102550246 Dbp Adra1b
Golph3l Thbd ZFP750 Rrs1 Slc17a4 Eif1a Exoc3l2 Map7d1 Pmvk Sigmar1 Tsr1 Pkp2 Pcmtd2 Steap3 Fabp5 Mettl8 Kdr Tnfrsf12a Pdk2 Bcl6b Smlr1 Il1r1 Junb Acer2 Mfsd11
H2AW Glyat Spsb4 St3gal1 Rdx Tmem39a Foxa2 Mxi1 Gns Ugp2 Cdk18 Slc35b1 Hgd Hjv C5h1orf210 Rtel1 Eif2ak3 Enc1 Mab21l3 Slco2b1 Tppp Ube2g2 Cbr4 RT1-S3 Tmem86a
Tmcc3 Dux4 Spon2 Tet3 Inhbc Mro Aldh1l1 Arhgap24 Anks4b Tnfaip8l1 Spg21 Hsf2 Mtfmt Zbtb38 Foxp1 Tent2 Thnsl2 Gabarapl1 Cpne8 Srsf10 Rhbdd1 Cyp2t1 Rnf138 Lyplal1 Sdr42e1
Clk1 Pxylp1 Pcbp4 Etnk2 Cdr2 Maf1 Ca5a Cldn25 Glt8d2 Fndc3b Tshz1 Inhba Dtymk Acbd5 Slc39a14 Phldb2 Me1 Ibtk Unc5cl LOC102550606 Sec14l2 Abcd3 Alpl Polr1f Sema4g
Hdac11 Sulf2 Acss2 Sft2d2 Smoc1 LOC102547700 Zscan26 Bhlha15 Usp1 Usp18 Creld2 Oaz2 Ptger3 Mthfs Fam13a Trim25 Serpina3n Fbxo46 Smagp Ccn2 Fzd4 Pik3c2g Nek6 Mkks Dcn
Tek Atxn7l1 Slc39a10 Paqr7 Tmem106b Mmp15 Ces1e Ugt2b34 TRIM34B Alox15 LOC100911033 Trim14 Nrg4 Zfp385b Traf6 RT1-CE5 Kif16b Dhrs3 Pak3 Cc2d2a Snx19 B4galt1 Akr1d1 Pno1 Rsrp1
Gadd45a Hmgcs1 Pnrc1 Anpep Bdh1 Ppfibp2 Ttpal Meis1 Gadl1 Tbc1d8 Coq10a Kmo Nectin2 Stambpl1 Tbcel Fuca2 Cirbp Slc16a7 Cyp2f4 Osbpl11 Pold4 Alas2 Fchsd2 Il15 Bcl3
Cars2 Galnt11 Ssr3 Gucy1a1 Pnn Eif4ebp3 Fkbp5 Cebpd Edem1 Procr Mcpt1 Elovl6 Atxn2 Lgals8 Gas2 Rnf170 Tnfrsf1a Acly Dyrk2 Foxa1 Slc46a3 Depdc7 Ptpn1 Tm7sf2 Bhlhe41
Lims2 Tmem42 Ppil3 Cast Mafb Slfn3 Siae Kank2 Irak3 Glyatl2 Dnajb9 Pum1 Rarres1 Tfrc Nop58 Slc37a4 Ddi2 Upp1 Slc35e1 Clic4 DENN2B Trmt61a Xpnpep2 Rad17 Cmtr1
Hsd17b11 Mfsd6 Ptgr1 Gucd1 Fam222a RGD1559600 Cebpz Cxcl12 Slco1b2 Chic1 Reep6 Rnf19a Kank1 Prkag2 Prkaca Stat3 Fzr1 Nadk2 Pgpep1 Grb14 Nat8f4 Eppk1 Mgat1 Hdhd2 Fech
Tmem135 Msmo1 Erg28 S1pr1 Pnkd Entpd5 Smim14 Frmpd4 Rapgef5 LOC100912151 Galm Tsc22d1 Bbox1 Hsph1 Atosa Dhcr7 Khnyn Snx33 Aimp2 Cxcl1 Nus1 Stk17b Lig3 Add3 Cyp4b1
Ctdspl2 Tbc1d23 Stard13 Cptp Rrp8 Slc13a4 Cav2 Bkgd
